# Nevirapine_MIA PaCa-2

Organism: Homo sapiens
Source: Harmonizome dataset Tahoe Therapeutics Tahoe 100M Perturbation Atlas
Set type: drug perturbation
Association: gene-drug perturbation associations by differential expression of gene following drug perturbation
Measurement: gene expression by RNA-seq

Nevirapine perturbation in MIA PaCa-2 cell line (Tahoe Therapeutics)

Increased expression (100):
ERRFI1 HSPA5 HSP90AB1 HNRNPA2B1 ITGB1 GPRC5A FMNL2 DYNC1H1 ADGRG6 XPO1 EEF2 CENPF APP RTN4 SPAG9 ZFAND3 TRIP12 NPM1 TXNRD1 KMT2C PUM1 TOP2A PRKDC MYH9 HNRNPU
PPP2R2A KDM3A ANKRD11 AHNAK JMJD1C YWHAE SYNCRIP ADAM17 WDR43 EZR SMURF2 DYRK1A MATR3 YWHAQ HNRNPH1 SRGAP1 PTPN12 CKAP5 UAP1 RPL3 BCAR3 ETNK1 HSPA9 SFPQ PTK2
ANLN SRPK2 ECT2 RBM39 PUM2 NUP58 MACF1 TOP1 PLEC MARCHF6 WAC YWHAZ OGA SLC20A1 UBR5 USP9X CHD1 NUP153 FXR1 GARS1 MOK UBE2G1 QKI ZNF292 BIRC6
PTBP2 DNAJB6 MKI67 BRWD1 IGF2BP2 YWHAG NEK7 ADAM9 STRN3 LRPPRC NAMPT YES1 DHX15 IPO7 DHX9 FUBP1 HIF1A RERE ERO1A LUC7L2 PGK1 AFF4 PHLDB2 PSME4 NCKAP1

Decreased expression (100):
GAPDH VIM MT2A TMSB10 PTMA RPL35A FTL RPS8 TP63 HLA-B RPL37A RPL31 RPS6 NFAT5 RPS19 TPT1 GBE1 RPL36 RPL26 RPL12 RPS12 RPLP2 RPLP1 RPS29 RPS3
HMGA1 RPL28 RPS23 CSMD3 RPS27 RPL19 RPS27A RPS25 RPS13 RPL37 RPS10 RPL36A ZDHHC14 RPL9 ZFP36L1 RPL7A RPS17 MT1E SERPINE1 EGR1 RPL38 IMMP2L RPS24 RPS14 ENO2
RPL23 TNS3 ACTG1 RPS21 RPL27 RPL35 RPL11 CADM2 HLA-A RPL34 CD44 SDK1 SCD KCNMA1 TM4SF1 RPL5 EHBP1 INTS6 EFNA5 IFITM1 HDAC9 RACK1 RPS15 PDE10A RPL8
RPS16 TTC3 RPS5 P4HB B2M ECE1 RPS28 FTH1 RPL32 EGFR MYOF RPS11 LOXL2 PFN1 EPHA4 RPL17-C18orf32 RPL18 S100A6 HERC4 SLC25A37 RPL27A ANGPTL4 SP100 ISG15 RPS20
